CPC006 RKO 6H-curcumin-48.0
Homo sapiens, Enrichr library LINCS L1000 Chem Pert

Set type: genes differentially expressed after treatment with a drug or compound
Resource: https://clue.io/

Up-regulated or higher (98):
PUS7L DTNA EID1 WSB2 NPEPL1 GJB3 TM4SF1 NR0B1 PTPRF BZW2 ERAL1 C5 HTR5A PTMA REEP4 ARHGAP11A F5 FBXO24 DCAF11 WNT7A NR0B2 CBLB IGHM PYGL ARID5B
JUN PEBP1 LMF2 MPP3 PTK2B TGFB2 CAPN10 ITPK1 TRAK2 LAMA4 WASHC3 ANGEL2 PPP1R7 AIF1 OR10J1 CCL4 FNDC3B FBXO9 FGFR4 CD80 PHGDH IFI44L IL16 RTN3 AGR2
PARD3 TJAP1 CLOCK APOL5 H2BC8 KNG1 ICAM2 DYNC1LI2 HSPG2 ANPEP IFT81 DR1 NR4A2 CNPY3 HAVCR1 KCND3 EDA2R FOXI1 ZNF10 RPL23AP7 KLHL35 TBC1D1 CD4 RREB1 RPA1
DHRS7 HNRNPA3 CHMP1A TNFAIP8 E4F1 TP53BP2 DICER1 ATP2A3 NDUFS3 KRT12 NR2E3 TBX10 APOOL DLD POU4F2 EN1 FLJ11292 SYNRG NRXN2 ITCH ITFG1 PKLR NPRL3

Down-regulated or lower (89):
- GDI2 (GDP dissociation inhibitor 2)
- ASGR2 (asialoglycoprotein receptor 2)
- DPP3 (dipeptidyl peptidase 3)
- BIRC5 (baculoviral IAP repeat containing 5)
- HTRA1 (HtrA serine peptidase 1)
- HSD17B12 (hydroxysteroid 17-beta dehydrogenase 12)
- CDC25B (cell division cycle 25B)
- NAXD (NAD(P)HX dehydratase)
- KDSR (3-ketodihydrosphingosine reductase)
- KLF3-AS1 (KLF3 antisense RNA 1)
- DNAJC16 (DnaJ heat shock protein family (Hsp40) member C16)
- CES2 (carboxylesterase 2)
- CACTIN (cactin, spliceosome C complex subunit)
- AMDHD2 (amidohydrolase domain containing 2)
- FBXW4P1 (F-box and WD repeat domain containing 4 pseudogene 1)
- DNM1 (dynamin 1)
- DMAC2L (distal membrane arm assembly component 2 like)
- SFN (stratifin)
- CBFA2T2 (CBFA2/RUNX1 partner transcriptional co-repressor 2)
- CCNL1 (cyclin L1)
- FKBP4 (FKBP prolyl isomerase 4)
- CDKN1A (cyclin dependent kinase inhibitor 1A)
- GNAI1 (G protein subunit alpha i1)
- CA4 (carbonic anhydrase 4)
- CHD9 (chromodomain helicase DNA binding protein 9)
- CCDC40 (coiled-coil domain 40 molecular ruler complex subunit)
- AGGF1 (angiogenic factor with G-patch and FHA domains 1)
- CD4 (CD4 molecule)
- MAPKAPK2 (MAPK activated protein kinase 2)
- ATXN7L1 (ataxin 7 like 1)
- BATF (basic leucine zipper ATF-like transcription factor)
- HGF (hepatocyte growth factor)
- SCARB1 (scavenger receptor class B member 1)
- ETHE1 (ETHE1 persulfide dioxygenase)
- LINC00574 (long independently transcribed non-coding RNA 574)
- SESN1 (sestrin 1)
- EGFR (epidermal growth factor receptor)
- CD163 (CD163 molecule)
- GABPB1-IT1 (GABPB1 intronic transcript)
- DNAJC4 (DnaJ heat shock protein family (Hsp40) member C4)
- HDAC6 (histone deacetylase 6)
- CHRNG (cholinergic receptor nicotinic gamma subunit)
- ZNF839 (zinc finger protein 839)
- CCHCR1 (coiled-coil alpha-helical rod protein 1)
- POLR1HASP (POLR1H antisense, pseudogene)
- CDH2 (cadherin 2)
- ESRP2 (epithelial splicing regulatory protein 2)
- AKR1C1 (aldo-keto reductase family 1 member C1)
- HDLBP (high density lipoprotein binding protein)
- DPY19L2P2 (DPY19L2 pseudogene 2)
- FXYD5 (FXYD domain containing ion transport regulator 5)
- ZPBP (zona pellucida binding protein)
- ZSCAN16 (zinc finger and SCAN domain containing 16)
- PSME2 (proteasome activator subunit 2)
- ADRB2 (adrenoceptor beta 2)
- HEMK1 (HemK methyltransferase 1, mitochondrial release factors N(5)-glutamine)
- CRX (cone-rod homeobox)
- ACHE (acetylcholinesterase (Yt blood group))
- TXNRD1 (thioredoxin reductase 1)
- DSG2 (desmoglein 2)
- CHIC2 (cysteine rich hydrophobic domain 2)
- ARHGAP25 (Rho GTPase activating protein 25)
- ARPC2 (actin related protein 2/3 complex subunit 2)
- DBP (D-box binding PAR bZIP transcription factor)
- CPNE6 (copine 6)
- CASP3 (caspase 3)
- MSH6 (mutS homolog 6)
- JMJD6 (jumonji domain containing 6, arginine demethylase and lysine hydroxylase)
- BRF1 (BRF1 general transcription factor IIIB subunit)
- ATP2B2 (ATPase plasma membrane Ca2+ transporting 2)
- ZSCAN12 (zinc finger and SCAN domain containing 12)
- PAX8 (paired box 8)
- ACVRL1 (activin A receptor like type 1)
- HOXA10 (homeobox A10)
- RHOV (ras homolog family member V)
- FTSJ1 (FtsJ RNA 2'-O-methyltransferase 1)
- ZZEF1 (zinc finger ZZ-type and EF-hand domain containing 1)
- DDX3X (DEAD-box helicase 3 X-linked)
- ACVR2B (activin A receptor type 2B)
- ABT1 (activator of basal transcription 1)
- CDC14B (cell division cycle 14B)
- GRB10 (growth factor receptor bound protein 10)
- CLDN18 (claudin 18)
- HAS1 (hyaluronan synthase 1)
- ATF6 (activating transcription factor 6)
- BCAT2 (branched chain amino acid transaminase 2)
- ZYX (zyxin)
- TBPL1 (TATA-box binding protein like 1)
- CARTPT (CART prepropeptide)
